Organism: Homo sapiens
Source: Harmonizome dataset CMAP Signatures of Differentially Expressed Genes for Small Molecules
Set type: small molecule perturbation
Association: gene-small molecule associations by differential expression of gene following small molecule perturbation
Measurement: gene expression by microarray

Increased expression (100):
- A2M (alpha-2-macroglobulin)
- ACOT11 (acyl-CoA thioesterase 11)
- ADGRL3 (adhesion G protein-coupled receptor L3)
- ADORA1 (adenosine A1 receptor)
- ALDH1L1 (aldehyde dehydrogenase 1 family member L1)
- ANGPT4 (angiopoietin 4)
- APBB2 (amyloid beta precursor protein binding family B member 2)
- APOC1 (apolipoprotein C1)
- APOE (apolipoprotein E)
- ARHGEF16 (Rho guanine nucleotide exchange factor 16)
- ATN1 (atrophin 1)
- BBS9 (Bardet-Biedl syndrome 9)
- BEX3 (brain expressed X-linked 3)
- BMP7 (bone morphogenetic protein 7)
- CBARP (CACN subunit beta associated regulatory protein)
- CD226 (CD226 molecule)
- CLCN4 (Cl-/H+ antiporter 4)
- CSRP2 (cysteine and glycine rich protein 2)
- CXCL3 (C-X-C motif chemokine ligand 3)
- CXCR6 (C-X-C motif chemokine receptor 6)
- DHRS12 (dehydrogenase/reductase 12)
- DLK2 (delta like non-canonical Notch ligand 2)
- DSCAM (DS cell adhesion molecule)
- EFCAB6 (EF-hand calcium binding domain 6)
- EPHB2 (EPH receptor B2)
- EPHB3 (EPH receptor B3)
- EXTL3 (exostosin like glycosyltransferase 3)
- FADS3 (fatty acid desaturase 3)
- FDXR (ferredoxin reductase)
- FGF22 (fibroblast growth factor 22)
- FOLH1 (folate hydrolase 1)
- FSHB (follicle stimulating hormone subunit beta)
- FXYD2 (FXYD domain containing ion transport regulator 2)
- GAST (gastrin)
- GLRA1 (glycine receptor alpha 1)
- GPR19 (G protein-coupled receptor 19)
- HECW1 (HECT, C2 and WW domain containing E3 ubiquitin protein ligase 1)
- IDS (iduronate 2-sulfatase)
- IFNA16 (interferon alpha 16)
- IL11 (interleukin 11)
- IL22 (interleukin 22)
- ING4 (inhibitor of growth family member 4)
- INO80B (INO80 complex subunit B)
- IZUMO4 (IZUMO family member 4)
- KCNB1 (potassium voltage-gated channel subfamily B member 1)
- KCNN1 (potassium calcium-activated channel subfamily N member 1)
- KIF1C (kinesin family member 1C)
- KLF4 (KLF transcription factor 4)
- KRTAP2-4 (keratin associated protein 2-4)
- LCAT (lecithin-cholesterol acyltransferase)
- MAP7 (microtubule associated protein 7)
- MASP2 (MBL associated serine protease 2)
- MC2R (melanocortin 2 receptor)
- MIA (MIA SH3 domain containing)
- MISP (mitotic spindle positioning)
- MPPE1 (metallophosphoesterase 1)
- NR2F1 (nuclear receptor subfamily 2 group F member 1)
- NR4A1 (nuclear receptor subfamily 4 group A member 1)
- NTNG1 (netrin G1)
- ONECUT2 (one cut homeobox 2)
- OR10J1 (olfactory receptor family 10 subfamily J member 1)
- OTUB2 (OTU deubiquitinase, ubiquitin aldehyde binding 2)
- PARP3 (poly(ADP-ribose) polymerase family member 3)
- PCNX2 (pecanex 2)
- PCSK6 (proprotein convertase subtilisin/kexin type 6)
- PDE10A (phosphodiesterase 10A)
- PDK4 (pyruvate dehydrogenase kinase 4)
- PER3 (period circadian regulator 3)
- PPP2R2B (protein phosphatase 2 regulatory subunit Bbeta)
- PPT2 (palmitoyl-protein thioesterase 2)
- PRB1 (proline rich protein BstNI subfamily 1)
- RAB40C (RAB40C, member RAS oncogene family)
- RBBP4 (RB binding protein 4, chromatin remodeling factor)
- RBFA (ribosome binding factor A)
- SAMD4A (sterile alpha motif domain containing 4A)
- SCIN (scinderin)
- SCRN3 (secernin 3)
- SETD1A (SET domain containing 1A, histone lysine methyltransferase)
- SH3GLB2 (SH3 domain containing GRB2 like, endophilin B2)
- SIPA1L1 (signal induced proliferation associated 1 like 1)
- SLC13A1 (solute carrier family 13 member 1)
- SLC1A2 (solute carrier family 1 member 2)
- SLC27A5 (solute carrier family 27 member 5)
- SLC35A2 (solute carrier family 35 member A2)
- SLC48A1 (solute carrier family 48 member 1)
- SLCO1A2 (solute carrier organic anion transporter family member 1A2)
- SOX4 (SRY-box transcription factor 4)
- SPOCK2 (SPARC (osteonectin), cwcv and kazal like domains proteoglycan 2)
- TAPT1 (transmembrane anterior posterior transformation 1)
- TBXA2R (thromboxane A2 receptor)
- TGFA (transforming growth factor alpha)
- THBS1 (thrombospondin 1)
- TIMELESS (timeless circadian regulator)
- TMPRSS6 (transmembrane serine protease 6)
- TRD (T cell receptor delta locus)
- TRPM3 (transient receptor potential cation channel subfamily M member 3)
- WWC1 (WW and C2 domain containing 1)
- XIST (X inactive specific transcript)
- ZNF185 (zinc finger protein 185 with LIM domain)
- ZNF219 (zinc finger protein 219)

Decreased expression (97):
- PCDHGB5 (protocadherin gamma subfamily B, 5)
- OR1G1 (olfactory receptor family 1 subfamily G member 1)
- IFT81 (intraflagellar transport 81)
- KLF3 (KLF transcription factor 3)
- LOC100287590
- ARID3B (AT-rich interaction domain 3B)
- LTC4S (leukotriene C4 synthase)
- H4C1 (H4 clustered histone 1)
- LSM14B (LSM family member 14B)
- IRX5 (iroquois homeobox 5)
- ALKBH4 (alkB homolog 4, lysine demethylase)
- KATNIP (katanin interacting protein)
- SCUBE3 (signal peptide, CUB domain and EGF like domain containing 3)
- RNF122 (ring finger protein 122)
- ZBTB22 (zinc finger and BTB domain containing 22)
- MTERF1 (mitochondrial transcription termination factor 1)
- ITIH2 (inter-alpha-trypsin inhibitor heavy chain 2)
- C1orf105 (chromosome 1 open reading frame 105)
- CLEC4E (C-type lectin domain family 4 member E)
- CHML (CHM like Rab escort protein)
- WDR76 (WD repeat domain 76)
- PAFAH1B2 (platelet activating factor acetylhydrolase 1b catalytic subunit 2)
- CD70 (CD70 molecule)
- MBOAT2 (membrane bound glycerophospholipid O-acyltransferase 2)
- PIK3R2 (phosphoinositide-3-kinase regulatory subunit 2)
- PPIP5K1 (diphosphoinositol pentakisphosphate kinase 1)
- GPR20 (G protein-coupled receptor 20)
- H3C8 (H3 clustered histone 8)
- GSPT2 (G1 to S phase transition 2)
- ZNF552 (zinc finger protein 552)
- USP19 (ubiquitin specific peptidase 19)
- ALDH2 (aldehyde dehydrogenase 2 family member)
- TMEM140 (transmembrane protein 140)
- WDR62 (WD repeat domain 62)
- DDX43 (DEAD-box helicase 43)
- PAQR6 (progestin and adipoQ receptor family member 6)
- USP36 (ubiquitin specific peptidase 36)
- PORCN (porcupine O-acyltransferase)
- TUFT1 (tuftelin 1)
- RHBDF2 (rhomboid 5 homolog 2)
- TNS2 (tensin 2)
- INO80D (INO80 complex subunit D)
- PLCD1 (phospholipase C delta 1)
- ZHX2 (zinc fingers and homeoboxes 2)
- GPC3 (glypican 3)
- TSPAN2 (tetraspanin 2)
- MINAR1 (membrane integral NOTCH2 associated receptor 1)
- CHM (CHM Rab escort protein)
- ZBTB6 (zinc finger and BTB domain containing 6)
- TSPAN13 (tetraspanin 13)
- TNFRSF14 (TNF receptor superfamily member 14)
- WASF3 (WASP family member 3)
- TBX19 (T-box transcription factor 19)
- OMG (oligodendrocyte myelin glycoprotein)
- ZCWPW1 (zinc finger CW-type and PWWP domain containing 1)
- ANXA3 (annexin A3)
- GIPC1 (GIPC PDZ domain containing family member 1)
- AMIGO2 (adhesion molecule with Ig like domain 2)
- CRABP2 (cellular retinoic acid binding protein 2)
- GTF2A1 (general transcription factor IIA subunit 1)
- ALS2CL (ALS2 C-terminal like)
- UBQLN4 (ubiquilin 4)
- GPR21 (G protein-coupled receptor 21)
- STEAP1 (STEAP family member 1)
- SULT1B1 (sulfotransferase family 1B member 1)
- PIPOX (pipecolic acid and sarcosine oxidase)
- EMSY (EMSY transcriptional repressor, BRCA2 interacting)
- H4C4 (H4 clustered histone 4)
- TMEM212 (transmembrane protein 212)
- RPL23AP32 (ribosomal protein L23a pseudogene 32)
- ZNF37BP (zinc finger protein 37B, pseudogene)
- STAG3L4 (STAG3 cohesin complex component like 4 (pseudogene))
- TIMP2 (TIMP metallopeptidase inhibitor 2)
- GABRR2 (gamma-aminobutyric acid type A receptor subunit rho2)
- DDX6 (DEAD-box helicase 6)
- ZC4H2 (zinc finger C4H2-type containing)
- NDE1 (nudE neurodevelopment protein 1)
- CDKN2D (cyclin dependent kinase inhibitor 2D)
- DNMBP (dynamin binding protein)
- CHRNA10 (cholinergic receptor nicotinic alpha 10 subunit)
- TRANK1 (tetratricopeptide repeat and ankyrin repeat containing 1)
- ATP8B2 (ATPase phospholipid transporting 8B2)
- CATSPERZ (catsper channel auxiliary subunit zeta)
- RNF126P1 (ring finger protein 126 pseudogene 1)
- TUBB2A (tubulin beta 2A class IIa)
- SERGEF (secretion regulating guanine nucleotide exchange factor)
- HOXA1 (homeobox A1)
- EYA3 (EYA transcriptional coactivator and phosphatase 3)
- NSUN6 (NOP2/Sun RNA methyltransferase 6)
- IFIT1 (interferon induced protein with tetratricopeptide repeats 1)
- ZNF32 (zinc finger protein 32)
- CLEC2D (C-type lectin domain family 2 member D)
- EPHX1 (epoxide hydrolase 1)
- CBR3 (carbonyl reductase 3)
- RFXAP (regulatory factor X associated protein)
- MVD (mevalonate diphosphate decarboxylase)
- POLL (DNA polymerase lambda)

Set: ramipril-6150
